Organism: Homo sapiens
Source: Harmonizome dataset LINCS L1000 CMAP Chemical Perturbation Consensus Signatures
Set type: small molecule perturbation
Association: gene-small molecule associations by differential expression of gene following small molecule perturbation
Measurement: gene expression by L1000 assay

Increased expression (248):
BPHL, SEM1, PTPRCAP, CHPF, NR1H2, MYOZ1, GRAP, DUSP22, FFAR3, S1PR4, MXD4, KIT, ZNF467, GRAP2, SELENOW, RPS29, GCA, HAPLN2, FARS2, ACOT8, SNAP29, TNNC2, ST20, MSC, CSF3,
HADHA, COX7A2L, MRPS18A, TNFAIP6, ACTA1, STMN3, NPTXR, PDHX, DOK2, FBN1, TRIT1, GET3, DNAJC8, CORO1A, FLRT2, MON1B, GNMT, RARA, SNN, ASIP, RPL9, TPM3, CELP, OSBPL9, IL16,
ICAM4, SESN1, MRPL2, FPR1, RPL30, REM1, PYGM, UBE2L6, MYH2, TTTY15, ICAM5, TNNI2, BCL2A1, TNNI1, SREBF1, TRNAU1AP, MGMT, TNNT3, SPAG7, GRIK5, ACTN3, PINLYP, EGR1, SSX3, MYH13,
ARHGAP4, CR1, FBLN2, PROC, PRKCB, PCDHB6, GADD45G, CMA1, LIPE, NEUROD2, CPA2, KLHDC3, OSBPL8, DPT, PSTPIP1, RBFOX1, FNTA, PSMB10, DNASE1L1, EVX1, FXYD1, DNAH17, PCDHB13, RNF13, CSRP3,
GUCA1A, ASIC2, TRPM4, METTL22, NAP1L3, CFP, ANKRD2, IL4R, EMILIN1, SLC35H1, PLA2G6, ADA, SLC9A3, STK11, COMMD9, CRYBB1, CHN2, KCNC2, PCDHB11, ZNRD2, COA1, PRPH2, PSME2, CDKN1C, CALY,
APOA1, HAAO, ONECUT1, DDR1, CBARP, LPAL2, MYOT, DKK2, TNNT1, COG7, GNS, MYL2, MYL11, PRRX2, MRPL11, ACTN2, DMC1, HMGCL, INTS3, CDC42EP2, EEF1AKMT2, RPS13, FAM149B1, CLEC2B, MEA1,
TMBIM4, PTP4A3, NAALAD2, COX5B, PNLIPRP2, APOBEC3F, RPL28, NLGN4Y, SIRT5, IFT27, SNRPD2, NTAN1, PCDHB3, PNLIPRP1, TM2D3, NTS, LAGE3, RNF5, BMERB1, TRIOBP, C1orf50, ULK1, IFITM1, TTR, PTCRA,
RAB40C, IL21R, SHH, NALF1, RIMS3, ERGIC2, EDA, CARHSP1, SUCLG1, CHRNB2, RBX1, PITPNM1, GAMT, APOA4, FKBP14, TMEM131L, GSDMD, PFDN4, MOG, ZBTB16, TNNC1, IDS, MEIS1, MRPS10, PPP1R16B,
CDO1, NDOR1, CYP46A1, NDUFS1, POLR2F, HOXA4, HOXA6, SOD3, CKM, RENBP, ALG12, SLC10A3, MAL, MYBPC2, COX17, R3HDM2, RAB4B, SULT2A1, MAG, PDPN, MED20, CTAG2, ARL3, TMEM14A, PPID,
PSMA5, MYOM1, CNPY3, BEX3, SERPINF1, ST3GAL2, LILRB2, RASGRP2, C22orf31, SLC28A3, JUNB, LARGE1, NDUFB8, TTC1, ATP11B, OGDHL, EIF4E2, ACAT2, EPB41L4B, NSG1, NDUFA3, TRDN, HSD17B11

Decreased expression (265):
DUSP4 RPL13P5 SLC16A6 SIRT7 ARHGEF12 PTPRK GRIA2 HLA-DRB6 PPP2R3A TMEM51 FAT1 MSN SFMBT1 ZSCAN32 IKBKB NEDD4L MET FCHSD2 SIPA1L1 TNFRSF10B GGA2 MCM3AP RABEP1 MTCL1 UBA5
ZNF180 APLP2 ARIH2 ANXA2 GLE1 NME1 ARSJ CDCP1 DDX3X SOX9 DDAH1 TSN WEE1 PPP1R3C IL13RA1 RAB27A FUBP3 FARP1 NAV2 KANK1 ST8SIA1 SLC5A4 USP12P1 CCDC7 RANBP2
MAN2B1 DDX18 SH2D4A C2CD3 IL17RB GM2A ZNF274 GOSR1 RAI14 INTS9 PRPSAP1 GSTM4 DYNC1H1 AFF4 CLEC16A SEC24B PARP1 FGF4 HERC2 LYN CBFB PRKACG HNRNPH1 SOCS6 EEA1
GSPT1 PRRC2B TPP1 SPTBN5 SLC39A14 ZNF23 ZBTB40 UBQLN2 H2BC5 SLTM RUNX1 GDAP2 MYBL1 ENTR1 MSL2 KCTD9 SLC45A2 PPP3CC ZNF112 PER3 SNX19 HSPA9 TTC9 ZNF528 TEX15
TAF15 RALGAPB RNH1 CEP170B DHX8 IPO7 GPD2 RRN3 ITPR1 SMARCA4 NUP98 BMI1 MED17 EPHB4 FHIP2B RRM1 CTNNB1 NEK4 HLA-DPA1 PDE4B G6PC2 TOP2B SPRED2 BRWD1 HDAC4
EIF4G2 PAM BAG5 EOGT TRIP11 CDK2 GRM6 XYLT1 LUZP4 MAP3K5 UBA6 FYCO1 RHOA SMARCA2 ZNF195 NLGN1 PTEN UBE2A SETD2 SMG7 ZNF395 TNKS DLG3 CRTC3 ZNF239
GNG12 DOCK9 BCAN NBPF10 C10orf88 SLC20A2 MBTPS2 CELSR1 BAZ1A ZNF107 STC2 CALCOCO2 CNOT6 SNRNP200 SNX13 VIM GMEB2 NFASC TSPYL1 API5 KIF5C AP3D1 IKZF2 GCLM RNF216
CNR2 AKT1 LRRC59 LRIG1 RBBP7 PLS3 RSAD1 GTPBP4 CREBBP WNK1 TRIO DESI1 GTPBP3 DPH2 RNPEP BCAR3 SQSTM1 F12 NOTCH2 S100A10 JAG2 POLG SWAP70 SLC7A1 HLA-DQA1
SORCS3 SHANK2 RGS20 FAM168A DOCK5 PHYH SHCBP1 LHFPL6 LRP2 GAPVD1 PHF8 TCEA1 RAP2C CNPPD1 NETO2 ZC3H4 MTOR TRAPPC10 PSD3 ZNF45 USP47 GOLGA1 RNF128 NPAS2 TRAF3
ASAP1 CTNNAL1 ILF3 SNRK GCC1 SLCO1B3 HBB JAK1 CES3 ATXN8OS ABCC3 DHX30 FPGT RBM41 MDC1 PUM2 MED23 MAP3K9 OSBPL10 TPI1 ABCC1 REN ANKLE2 TRAPPC2 SUSD5
CRIM1 APPL1 PDZK1 PROZ RBM8A DIP2C MATCAP2 SETD4 TRIM9 ANXA2P2 MID1 ELK3 DNAJC16 CHD2 RFNG

Set: BRD-K71839680
